Cortex RNA M4 Module (Yellow) PMID26900923
Mus musculus, Enrichr library HDSigDB Mouse 2021

Study: PMID:26900923
Set type: gene signatures collected for Huntington's disease research
Resource: https://www.hdinhd.org/

Genes (302):
Abcd2, Ablim1, Abr, Acad11, Acox1, Acss2, Actn1, Acvr1c, Adam23, Adam33, Adamts13, Adcy2, Adgrg3, Adgrg6, Agmat, Ahcyl1, Aldh1l2, Amigo1, Ap1g2, Ap1s1, Arf3, Arg2, Arhgap10, Arhgap42, Arhgef39,
Arpp19, Arpp21, Arr3, Atf6, Atg14, Atp1a1, Atp2a2, Atp2b2, Atxn1, B4galnt3, Baalc, Batf3, Bmper, Bnip5, Brk1, Brwd1, C2cd4c, Cables2, Cabyr, Cacna2d3, Cacng3, Calm1, Camk2n1, Camkk2, Cap2,
Ccdc3, Ccng1, Cd6, Cdk19, Cdk5r1, Chek1, Chgb, Chn1, Chrm3, Chrnb3, Chst4, Cinp, Clcn1, Cldn12, Cnga2, Coch, Col20a1, Cpne9, Crhbp, Dab1, Dcbld2, Dcdc2c, Dclk1, Ddit4l, Dgat2l6,
Dgkb, Dhcr7, Dip2b, Diras2, Dlgap1, Dmtf1, Drc3, Dusp13, Dusp18, Emc3, Enc1, Enox1, Entpd4, Epb41l5, Ext1, Fam81a, Fdft1, Fpgt, Fut8, Gabrd, Galnt14, Gas2l2, Gcnt4, Gfra2, Gga2,
Glrx2, Glt8d2, Gnao1, Golm2, Golt1a, Gpr137c, Gpr153, Gria3, Grm3, Gsg1l, Habp4, Hapln4, Hecw2, Hells, Hey1, Hjv, Hrc, Htt, Idi1-ps1, Ido2, Ift56, Inhba, Ipcef1, Itgav, Itpa,
Itprid1, Jsrp1, Kalrn, Kcna1, Kcnj2, Kcnq5, Kcns2, Kcnv1, Kif23, Lamp5, Large1, Lin7a, Lrrc32, Lrrfip2, Ly6d, Lynx1, Lyzl4, Map3k5, Map6d1, Mapk10, Mapk12, Mas1, Matn2, Mdfic2, Med8,
Medag, Megf11, Mipep, Mocos, Mslnl, Mybpc3, Myh7, Myl4, Mylk3, Napb, Nbl1, Nefm, Neu2, Ngef, Nlk, Nol4, Nrn1, Nrxn1, Nrxn3, Nsdhl, Nupr1, Odf4, Oga, Olfm1, Otof,
P2rx3, Pak1, Pak5, Pamr1, Parva, Pcsk2, Pcsk9, Pde5a, Pde8b, Pdzrn3, Phtf1, Pip5k1b, Pknox2, Plcb1, Plk5, Plpp6, Pofut4, Poln, Pou2f2, Ppfia2, Ppm1e, Ppm1h, Ppme1, Ppp3ca, Ppp4r4,
Pradc1, Prkar1b, Prkca, Prkcb, Prkg2, Prmt8, Ptk2, Ptpn3, R3hdm1, Rab6b, Rad1, Rasgef1c, Rasgrf2, Rasgrp1, Rassf3, Rbfox1, Rbpj, Rcan2, Reps2, Rfc5, Rflnb, Rgl1, Rgs4, Rhoq, Rps6ka2,
Rragd, Sbk3, Sbno1, Scrn3, Scube1, Sdf4, Sebox, Sec63, Selenoi, Septin11, Septin3, Septin5, Shroom2, Siae, Sipa1l1, Sirpa, Sla2, Slc16a6, Slc17a9, Slc23a3, Slc28a1, Slc30a2, Slc39a10, Slc4a11, Slco2a1,
Smarcd1, Smim7, Snap25, Sorbs2, Sorcs3, Sort1, Sparcl1, Spcs3, Stbd1, Stk32c, Sun1, Syt12, Sytl1, Tab3, Tafa1, Tbc1d30, Tbr1, Tcap, Tlcd4, Tmem47, Tmem97, Tmod1, Tnnc1, Tom1l1, Tpm1,
Tppp, Trim37, Trpc6, Tsnax, Tspan11, Tspan5, Tspan7, Tspyl5, Ttl, Ttll11, Tyw2, Ubash3b, Uggt1, Uxs1, Vamp1, Vip, Vsig2, Vtcn1, Vti1a, Wfs1, Wnt9a, Wwp1, Xk, Yipf1, Zbtb1,
Zdhhc6, Zfr
